# Pifithrin-Mu

Organism: Homo sapiens
Source: Enrichr library LINCS L1000 Chem Pert Consensus Sigs
Set type: genes differentially expressed after treatment with a drug or compound
Resource: https://maayanlab.cloud/sigcom-lincs/#/Download

Up-regulated or higher (247):
SLC31A1 HSPH1 S100P SOD1 LRP8 RAB8A MSX1 AKR1C1 BHMT2 DNAJB9 SNX3 TCP1 MAFB HERPUD1 ZNF232 GSR HLA-DQA1 DDIT3 PLEKHO2 UCHL1 CHAC1 IFRD1 ATF5 SMAD1 KCMF1
STAM NOTCH3 CHST15 RXRA BAG3 P3H2 BLVRB TDP2 FGF2 DNAJB1 MS4A6A CNOT4 KCTD5 CD163 LHFPL2 SERPINH1 PIR EMC3 NID1 ABHD3 SQSTM1 UPF2 AKR1B10 HBD GSTO1
KEAP1 ZC3HAV1 NKX3-1 KRT13 GLIPR1 ZNF473 JCHAIN KIAA0232 ASNS CRISP3 HSPA8 NELL2 SLC3A2 HSPA4L HTATIP2 LRIF1 ABCC2 HSPB8 TXN RAP2B TXNL4B STIP1 TXNRD1 UGDH NQO1
GABRE UBE2K ATP6V1C1 PSMA2 RHCG AKR1C3 DSG3 PPBP DNAJA1 PPP1R3C RAB5IF BMP6 KMT5B FOXF2 TBC1D9 TXNL1 MLLT11 EIF5 CRYAB OSER1 CES1 LYPD3 KCNG1 TALDO1 GMFG
GPX2 TRIM16 HSPA5 S100A9 MRPL18 ECM1 CRK SPATS2 ZSCAN31 HSPE1 CSTA SEL1L3 ALDH1A1 BANP KYNU UBB WNT5A UFD1 BAG2 INHBE LMO4 CEACAM6 TRIB3 PSMD1 SFN
CBR1 HSP90AA1 COL6A2 UNKL CPT1A ATP2C1 ADCY7 SLC7A11 RAD23B SLC7A7 RIT1 CCR1 STC2 EPHX1 XBP1 MT1M HSPD1 AHSA1 TKT MFAP3L ABCB6 HSPA2 HSPA9 C1QA PSMD14
CHORDC1 CUX1 RAE1 PSMA3 TMEM268 KRCC1 CLU PSMD11 HSPA6 GCLC ZKSCAN1 VWF CYP4F11 SLC30A1 MSANTD2 RBBP5 NXF1 DNAJB4 MSRB1 FOSL1 NQO2 MYO1B NPL NIT2 TUBB2A
GLA ABHD4 HMOX1 NR0B1 HSP90AB1 ABCC1 DYNLL1 PCOLCE2 SPRR3 MAFG XPOT GLRX2 HPSE JMJD6 AP1G1 ATP1A2 PDIA3 POPDC3 DENND1B ASF1A AKR1C2 ATF4 DIO2 ODC1 USP7
KRT5 NMRK1 MKKS CTSL PEA15 WSB2 ME1 FTH1 OSGIN1 NDUFA6 SLC36A1 PTGES3 ID1 TBX2 ALDH3A1 GCLM NMT1 ABCG2 TSPAN7 CYP1B1 DKK1 CKS2 PRDX1 ADM TUBD1
SLC25A20 CDC42SE1 CBR3 HBB GABPB1 CACYBP FOXD1 NUP50 OPN3 PGD ADGRG2 KRT6A SMOX G6PD HSPA1A SOWAHC NRCAM SFPQ TGFBI STEAP1 PLIN2 FKBP11

Down-regulated or lower (248):
ABAT ACADM ACP6 ACSF2 ADAMTS1 ADD3 AGRN AGTR1 AKR7A2 AKR7A3 ALCAM ALDOB ANOS1 ANXA3 AOC1 AOX1 APOD APOLD1 AREG ARHGAP29 ARHGDIB ARID5B ARMCX1 ARMCX2 ATP5F1D
ATP6V0E2 B4GAT1 BHLHE40 BTBD3 BTG2 C3 C7 CAMK2N1 CAPG CAPN3 CCL2 CCL20 CCN1 CCN2 CCN3 CD81 CDK18 CDKN1B CEBPD CFB CFTR CHCHD7 CHN2 CIB1 CILP
CIRBP CKB CLDN3 CRIP2 CTSH CUTA CXADR CXCL1 CXCL14 CXCL2 CYBRD1 CYFIP2 DALRD3 DDB2 DEPTOR DHCR24 DHCR7 DHRS1 DLK1 DMD DPEP1 DPM3 DPYSL3 EFNA1 EGR1
EGR3 ELF3 ENPP4 EPS8L2 F3 FAM107A FARP1 FBN2 FBP1 FILIP1L FOSB FUCA1 GADD45B GAS1 GATM GBP1 GOLGA8A GPC4 GPD1L GPM6A GPRC5B GPX4 GRAMD2B GREM1 GSTM3
HCFC1R1 HES1 HIP1R HSD17B8 ICAM1 IER3 IFIT1 IFITM1 IFITM2 IFITM3 IFT57 IGFBP5 IL1A IL32 IMPDH2 INHBA INSIG1 ISG15 ITGA3 KLF6 KLF9 KRT7 LAMP5 LDHB LDLR
LGALS1 LGALS3BP LGALS4 LGR5 LIF LIMA1 LIPG LRIG1 LRRN3 LUM LY75 MAGEA3 MAGEA6 MAGED1 MCM4 MEIS1 MGP MT1G MT1H MUC13 MUC2 MVP MX2 MXRA5 MYB
MYRF NAV2 NDN NDUFV1 NFKBIA NME7 NT5E OLFM4 OXA1L PALLD PCCA PCP4 PDCD4 PDE1A PDE9A PDGFD PDGFRL PDK4 PDP1 PEBP1 PEG10 PEG3 PER1 PIM1 PLAAT3
PLAT PLEKHB1 PLSCR4 PNMA2 PNMA8A PPFIBP2 PROM1 PRSS21 PTGER4 PTGS2 QSOX1 RAB11FIP1 RASGRP1 RCAN1 REG1A REG1B RELB RFTN1 RGL2 RGS16 RNF144A RPL36 SCNN1A SCUBE2 SDC4
SEMA3B SERPINA5 SFRP1 SGCE SGK1 SH3BGRL SLC25A1 SORL1 SOX4 SOX9 SPARC SPRY1 SPRY2 SRPX ST6GALNAC5 STUB1 SULT1C2 TACSTD2 TAF10 TAPBP TESC TFF1 TFF3 TGFBR3 THBS2
TIMM9 TIPARP TKTL1 TM4SF1 TM7SF2 TMEM231 TMPRSS3 TNFAIP3 TNIK TRIM22 TSPAN4 TSPAN8 TUBA1A TXNIP TYRP1 UCP2 VIM VTCN1 WEE1 WFDC2 ZBED2 ZBTB18 ZDHHC11
